Entecavir (monohydrate)_H4
Homo sapiens, Harmonizome dataset Tahoe Therapeutics Tahoe 100M Perturbation Atlas

Entecavir (monohydrate) perturbation in H4 cell line (Tahoe Therapeutics)

Set type: drug perturbation
Association: gene-drug perturbation associations by differential expression of gene following drug perturbation
Measurement: gene expression by RNA-seq

Increased expression (100):
MDM2, FAM13A, GBE1, HSPA5, SDK1, FNDC3B, ERO1A, PIK3C2A, RBPJ, MYOF, HELZ, FHIP1A, RAB1A, SLC2A3, MEF2A, PLOD2, SRP54, WSB1, P4HB, CALR, HILPDA, PRELID2, ELL2, HSP90B1, GNPDA1,
PDIA3, NDRG1, ADM, P4HA1, ERRFI1, KMT2C, HERC3, PCBP2, SETD5, TBC1D23, UBA6, KCNMA1, COPA, RTN4, SLC2A1, MSN, TRA2A, ADAM17, ENO2, USP3, SEC24A, TIMP3, ATP13A3, DGKD, HIP1,
CNOT2, NBAS, ESYT2, TNFRSF10B, MARCHF6, RNF220, TFG, SEC31A, GFPT1, ZNF292, INSIG2, AFF4, FNIP1, JARID2, TTC3, USP37, GPRC5A, SPARC, CDK19, ABCA1, HOOK2, PCBP3, LRRFIP1, SCFD1, ACBD3,
CCNL1, ZNF395, GOLGB1, CANX, RB1CC1, PFKFB4, YEATS2, EGLN3, NUP58, MXI1, CNOT1, CD109, C1D, MAGT1, PKM, PDK3, RELCH, MYH9, KPNA4, CHD1, VMP1, LCOR, USP9X, RICTOR, EIF2AK3

Decreased expression (100):
- NALF1 (NALCN channel auxiliary factor 1)
- GAPDH (glyceraldehyde-3-phosphate dehydrogenase)
- CXCL8 (C-X-C motif chemokine ligand 8)
- VIM (vimentin)
- ITGA2 (integrin subunit alpha 2)
- MT2A (metallothionein 2A)
- TMSB10 (thymosin beta 10)
- KYNU (kynureninase)
- CD44 (CD44 molecule (IN blood group))
- SLC7A11 (solute carrier family 7 member 11)
- FTL (ferritin light chain)
- EXT1 (exostosin glycosyltransferase 1)
- SEMA5A (semaphorin 5A)
- NAV3 (neuron navigator 3)
- PTPRG (protein tyrosine phosphatase receptor type G)
- PDE4D (phosphodiesterase 4D)
- NLGN1 (neuroligin 1)
- FN1 (fibronectin 1)
- OSMR (oncostatin M receptor)
- COL6A3 (collagen type VI alpha 3 chain)
- ANTXR2 (ANTXR cell adhesion molecule 2)
- HDAC9 (histone deacetylase 9)
- DST (dystonin)
- INHBA (inhibin subunit beta A)
- MAP1B (microtubule associated protein 1B)
- TMSB4X (thymosin beta 4 X-linked)
- KCNQ5 (potassium voltage-gated channel subfamily Q member 5)
- NAV1 (neuron navigator 1)
- TNNC1 (troponin C1, slow skeletal and cardiac type)
- RPS19 (ribosomal protein S19)
- YBX1 (Y-box binding protein 1)
- FBXL17 (F-box and leucine rich repeat protein 17)
- LYPD6B (LY6/PLAUR domain containing 6B)
- SH3KBP1 (SH3 domain containing kinase binding protein 1)
- DTNA (dystrobrevin alpha)
- RPL35A (ribosomal protein L35a)
- SEC61G (SEC61 translocon subunit gamma)
- IGFBP3 (insulin like growth factor binding protein 3)
- TEAD1 (TEA domain transcription factor 1)
- TENM3 (teneurin transmembrane protein 3)
- SIPA1L1 (signal induced proliferation associated 1 like 1)
- TPTE (transmembrane phosphatase with tensin homology)
- UBE2K (ubiquitin conjugating enzyme E2 K)
- EHBP1 (EH domain binding protein 1)
- CALD1 (caldesmon 1)
- OR51B5 (olfactory receptor family 51 subfamily B member 5)
- TNS3 (tensin 3)
- PMAIP1 (phorbol-12-myristate-13-acetate-induced protein 1)
- AK1 (adenylate kinase 1)
- ACTN4 (actinin alpha 4)
- MT1X (metallothionein 1X)
- FSTL1 (follistatin like 1)
- CALM1 (calmodulin 1)
- LGALS1 (galectin 1)
- CDK6 (cyclin dependent kinase 6)
- VEGFC (vascular endothelial growth factor C)
- RPL32 (ribosomal protein L32)
- SRGAP1 (SLIT-ROBO Rho GTPase activating protein 1)
- RPS4X (ribosomal protein S4 X-linked)
- FAF1 (Fas associated factor 1)
- ZC3HAV1 (zinc finger CCCH-type containing, antiviral 1)
- HIBADH (3-hydroxyisobutyrate dehydrogenase)
- EGR1 (early growth response 1)
- DCBLD2 (discoidin, CUB and LCCL domain containing 2)
- IGFBP5 (insulin like growth factor binding protein 5)
- SCMH1 (Scm polycomb group protein homolog 1)
- PAPPA2 (pappalysin 2)
- MYLK (myosin light chain kinase)
- ATXN10 (ataxin 10)
- AOPEP (aminopeptidase O (putative))
- HSPD1 (heat shock protein family D (Hsp60) member 1)
- BICD1 (BICD cargo adaptor 1)
- CLMP (CXADR like cell adhesion molecule)
- ETV6 (ETS variant transcription factor 6)
- PHF14 (PHD finger protein 14)
- ASPH (aspartate beta-hydroxylase)
- RPL36 (ribosomal protein L36)
- RPL34 (ribosomal protein L34)
- CCND1 (cyclin D1)
- CREB5 (cAMP responsive element binding protein 5)
- TXNRD1 (thioredoxin reductase 1)
- SBF2 (SET binding factor 2)
- ARHGAP24 (Rho GTPase activating protein 24)
- GNB1 (G protein subunit beta 1)
- RACK1 (receptor for activated C kinase 1)
- LAMB1 (laminin subunit beta 1)
- NAALADL2 (N-acetylated alpha-linked acidic dipeptidase like 2)
- MICAL2 (microtubule associated monooxygenase, calponin and LIM domain containing 2)
- ANKRD11 (ankyrin repeat domain 11)
- SEMA3A (semaphorin 3A)
- ENO1 (enolase 1)
- RPL12 (ribosomal protein L12)
- NEDD4 (NEDD4 E3 ubiquitin protein ligase)
- HLCS (holocarboxylase synthetase)
- MYO9A (myosin IXA)
- TUBB (tubulin beta class I)
- PARP14 (poly(ADP-ribose) polymerase family member 14)
- GLIS3 (GLIS family zinc finger 3)
- RPLP1 (ribosomal protein lateral stalk subunit P1)
- ASTN2 (astrotactin 2)
